# Genes Up-Regulated In Vehicle Treated PBMCs From Friedreich Ataxia Patients Vs Controls GSE30933

Organism: Homo sapiens
Source: Enrichr library HDSigDB Human 2021
Set type: gene signatures collected for Huntington's disease research
Resource: https://www.hdinhd.org/

Genes (988):
NME3, BAG6, GNAI2, TBC1D2B, TTC21A, FAM234A, RXRA, APLP2, SLC27A3, WDR86, PYCARD, COMTD1, WDFY2, NSMCE2, SERTAD1, RNASE4, SLC25A37, RMND5B, TRIOBP, PLD3, SHFL, SERPINF1, SCO2, BRICD5, AFG3L2,
PLP2, KCNMA1, TCP11L1, EHD4, EXOC3, CFP, SLC29A3, CLTA, ALDH16A1, NINJ2, OVCA2, ERCC2, HS1BP3, KIAA0513, CTNS, KLF6, VRK3, NMRAL1, VPS18, SUOX, RHOG, SLC43A2, GPR35, TRERF1, SLC25A1,
STX5, RASSF4, SFXN3, RGL2, ZMYND10, UCKL1, SHB, MRAS, MAPK13, NSMCE1, MKKS, TYK2, GRN, SLC38A10, LILRA2, GSTP1, SUSD1, TMUB2, LGALS9, KATNB1, PTCD1, SLC26A6, NDUFS7, P4HA2, MAF,
WASH3P, TMEM205, PTMS, TENT5A, RUFY4, AP2B1, MACROH2A2, LGALS9B, IDH3G, AMY1C, ATOX1, HGH1, SIGLECL1, SDSL, UBTD1, CELF6, CENPT, TBC1D2, CYFIP1, PIK3R6, TNK2, PSRC1, PLEKHO2, PDGFB, DCXR,
PITPNA, BTN2A3P, DMAP1, SELENOO, CTNNBIP1, STRADA, AGAP3, DPM2, TNFRSF1A, ALOX5, ARAP1, MGAT1, MYO1A, ANO5, ZNF205, SEPTIN4, PAX8, SERPINF2, SERPINB6, APOBR, STK25, DMRT3, ZNF653, RB1, CPQ,
EIF5AL1, BAP1, COLGALT1, PARVG, LRP5, COMT, POP5, TSC22D3, RASSF7, CYSTM1, TAX1BP3, ASAH1, NLRP3, PYROXD2, PXDC1, S100A13, ARFGAP1, ABHD11, UBL7, WASHC1, PNMA3, FIG4, FOLR3, DAGLA, BTN2A1,
ADAM15, TOLLIP, RASGEF1A, GNPTG, NUDT14, FXYD6, STAC3, NLRP1, NUDT16, SSH3, TYMP, MAP3K3, ITSN1, MPP1, CBR1, POMT1, TMEM134, PREX2, GPBAR1, CAMK1D, RTL8B, SGSH, TREM2, SNX33, KCNJ16,
CPSF1, EFEMP2, SLC52A2, DPEP2, OSBPL5, SPATC1L, MCOLN1, ATG7, JOSD2, RNF123, TUBB6, TNFRSF1B, TRIM26, DOK3, SLX1B, TSPO, PHETA1, MYO1G, TNFAIP2, PFKFB4, CCDC107, SNX20, PACSIN1, BRAT1, VAC14,
TFEB, MIIP, TMEM255B, DHDH, METRNL, ARID3A, RCN3, ZNF503, RILP, CES4A, SLC22A16, OSBPL1A, WHR1, INPPL1, EPHX1, TCF25, LAMB2, LTK, CHST13, COG5, SGPL1, SLC26A11, HYI, CMC1, TRMU,
PLBD2, PHACTR1, CLN3, SMAD6, CAPNS1, ABCC5, DPP7, SLC23A2, SPSB3, PMFBP1, SLC6A6, LILRA1, ZYX, TMEM120A, RAB3IL1, EMP1, LILRB2, HGS, BEST1, DRC10, ATP13A1, ATP13A2, MARCO, LZTR1, SLC18B1,
SLC47A1, SLC52A1, TRIP6, CYGB, LZTS2, GSN, TRABD, CTSA, LRRC3, SLC68A1, TOM1, TRIM65, SNAPC2, NUDT16L1, ARSB, ANG, SPTLC1, BTN2A2, MXD4, TM2D3, CREG1, DGCR6L, INF2, LATS2, CD300A,
P2RY6, NISCH, DHRS7B, AXL, CD9, FAM193B, TMEM268, APBA3, HAGHL, TMEM94, PLEC, JAML, PLEKHB2, STING1, DEDD, OR2F1, CLEC3B, PFKL, ASCC2, TYROBP, CSAD, TMEM141, EIF5A, CARD19, MED8,
LILRA6, SLC12A9, DENND6B, TDRD9, CLDND2, TAF10, MGLL, ATP6V0D1, CD86, LYL1, CCDC106, PAK1, SCARB1, LRRC28, ARHGAP30, UBA7, NOXA1, KCNK6, GABBR1, CIITA, GBGT1, RHPN1, DHRS9, QKI, HK3,
CCDC9B, AHNAK, AOC1, GPR162, CYSLTR1, KMT5C, IDUA, TBC1D5, PRLR, SIRPD, RIPK3, TCN2, COX15, TESC, ZFYVE19, GAS6, ZNF385A, IDH2, SLC46A1, RNF166, WASH4P, CCDC112, DOK2, EEF1AKMT3, ARSA,
RAPGEF1, GTPBP2, HAGH, TMEM160, TMEM9, WNT10B, HSD17B14, PPDPF, OGFRL1, KAT2A, ENTPD1, SYNE4, TNFSF13, MVB12B, CCS, MYO1F, ACOT1, TMEM234, ARHGAP27, RTL8C, VPS26B, ECH1, PCBD1, GPR141, SLC35F6,
RAB4B, HMGCL, PTRH1, GDPD5, UBXN6, REEP4, DYNLRB1, TOR1B, AMY1B, HOMER3, AMY2B, CORO1B, SNX6, LPAR6, CLCN6, PRSS36, PEMT, TMEM175, NVL, GMPPA, IFFO1, PLA2G15, TST, EMILIN2, KLHL22,
SDS, CAPN3, COG4, TMC8, TRIM47, KCNMB1, SOX13, OSBPL7, NRBP2, NXF1, ITGA5, TPCN2, PPM1M, PLAGL1, TIMP1, TPCN1, TNS1, KHSRP, TIMM17B, LRCH4, HPS3, ARFGAP2, M1AP, MED25, ARPC4,
SPATA20, ADAP2, UROS, CMIP, PIGQ, ERGIC3, MICAL1, RIN1, MSR1, NAGLU, TUBGCP6, SULT1A4, AMT, ACTR1A, DDX41, ZFPL1, TRIM3, HRH1, PIGP, TRIP10, AP5S1, CHURC1-FNTB, NPEPL1, AVPI1, ABCD1,
TRMT1, EIF4E2, RNF139, CYTH4, BCL2L15, FZD2, SLC37A2, TNFRSF21, OLIG1, FIBP, AP2M1, SIGLEC24P, TPRA1, FAM174C, FHIP1B, SLC25A34, VPS16, DPM3, PLCB2, CYB5R3, MAMDC4, OPLAH, MYO7A, PLCD1, SLC38A7,
NUPR1, ABCC10, PIK3R5, MARCHF1, VAV2, LAMTOR1, CYP2S1, WIPI1, APBB3, AP2A2, RNASE1, CYBC1, MYBPC3, OASL, UCK1, GLB1, MPV17L2, SH3BP5L, LGMN, TBC1D9B, PEX11G, HAS3, IMPDH1, GDE1, SLC25A19,
FAH, FAM89B, MSRB2, RTL8A, NFKBID, NCF4, FLCN, CALML4, FAM156B, CHN2, CIMAP1B, CXCL12, PHKG2, DENND1C, CFAP46, ARHGAP33, GMPR, FARP1, U2AF1L4, ARHGEF11, MLPH, TAOK2, CLEC12A, CD4, KRTCAP2,
FAAH, NAPRT, HMOX1, RIPOR1, SCAMP2, BCAP31, TMEM115, TEPSIN, SSC4D, HPS1, ARHGEF40, ABCF3, NSUN5P2, COX8A, LILRB5, CRYBB1, ABR, BSCL2, MS4A4A, BRMS1, ELF4, STARD5, NOMO2, CYBA, TCEAL9,
LTBP4, GLMP, SULT1A1, PSENEN, ZG16B, GAB4, GAB3, TLR6, ARHGAP4, ACSF2, ZGPAT, CD84, UNC13B, CAVIN3, PPOX, CTSD, CLPTM1, ARAF, FXYD6P3, HECTD3, IGFBP4, FNTB, RNASEK, MAN1B1, ATP6V0A1,
TESK1, ANKZF1, ZP3, SLC47A2, SAMD4A, ACP5, NUBP2, FAAP100, SLC8B1, GLRA1, AMY1A, MYO9B, TPM2, ATP6V0C, TTYH2, IER5L, PIGG, LILRB1, TTC38, LILRA4, SNHG11, STARD8, GPX1, RBMS1, RNASE6,
FOLR2, ATP6V1F, EIF2AK1, AAMDC, LRRC25, TMEM37, BCKDK, CSTF3, BMF, PSTPIP1, LEP, NEU1, RRAS, SLC2A9, MICB, APH1B, SCARF1, VAT1, MS4A4E, SMOX, CRTAP, TMEM219, NSUN5, CRYL1, TSPAN10,
PRKCD, ELMO3, TSPAN4, TEDC1, ROGDI, TMEM143, PIDD1, EEPD1, TP53I13, EPDR1, CIDEB, NID1, VPS52, CENPX, MARCHF2, HDAC11, SHKBP1, RNPEP, SETDB1, B3GALT4, VASH1, ASPSCR1, AMY2A, GALT, SGSM3,
ACADVL, ZNF467, TMEM80, ALAD, ENO3, FCGRT, SLC35A2, CAMK1, SORBS3, ARHGAP10, TFPT, HACL2, ALG13, MAP3K6, ABHD4, YIF1B, EEF1D, ANKHD1-EIF4EBP3, ADA, P2RX4, ECM1, ITGB5, PKIB, ZDHHC7, PMP22,
METTL27, GAB2, CLIP2, ATP6AP1, PIEZO1, ANKHD1, DAGLB, SNX24, SRPRA, POLD3, PKD2L1, SEMA4A, RPS6KA2, IQGAP2, SHARPIN, SNX8, TRIM14, C1QTNF6, GNGT2, ACOT2, GPS2, SLC48A1, PIGT, P2RX1, AGPAT2,
WASH6P, PLOD1, LAIR1, SIGLEC6, PNKD, ADORA3, CDK2AP2, CAPG, GGA1, NRROS, VPS28, MAN2C1, COPG1, CORO7, LTB4R, ORAI3, NUBP1, WDR13, THEM6, SORT1, TPD52L2, ARRB1, STK11IP, CTSL, BAIAP2,
SLC35A4, NOMO3, CSF3R, SMARCD3, CAT, SH3TC1, MAN2B1, RNH1, TAF13, TMLHE, VMP1, UTS2, NAGK, CACNA2D4, P3H1, CALCOCO1, SULT1A3, TK2, IGFLR1, CDKAL1, GALK1, LRSAM1, CUEDC1, SLX1A, CD99L2,
CA11, ZNF446, EDEM2, HCST, SPNS1, NOL12, C5AR1, NRP1, CTNNA1, HS3ST2, STRN4, RENBP, IRF2BP2, WDR81, DDO, PAQR4, MIR22HG, HEXB, DHX58, KIFC2, SLC17A9, BMP2K, SCNM1, TARBP2, TRPM4,
FLAD1, PECAM1, OAS1, LMNA, PIN1, ANTKMT, NAT8, TCIRG1, HELB, LAMTOR4, SPATA22, NAT8B, SLC15A3, G6PC3, CLN6, CD33, LMAN2, WDR91, TTC23, NAGPA, ARHGEF2, IL10, CD151, DAG1, DDRGK1,
SULT1A2, ENTPD6, COG1, ADCK5, ACCS, KCTD15, GCHFR, LOXL3, TMEM86A, RBP1, ANPEP, PACS2, RASAL1, ANO10, DDAH2, CD300C, NME8, OR2F2, EVA1B, GLE1, EVI5L, AMPD3, IFT43, SLC67A1, PTPRJ,
SIPA1, PILRB, LRPAP1, WASH2P, ADAMTSL4, FDXR, GSTM4, TSPAN32, HADHA, ZDHHC12, OGDH, SLC37A4, MVB12A, MICA, CTSV, CACNA2D3, ST6GALNAC2, MAD1L1, GSDMD, NLRX1, LGALS1, ECHDC3, SLC33A2, H2AJ, GAS2L3,
ARL2, PNPLA7, SLC7A8, RPS6KC1, TUBB3, POR, SLC49A3, RGS12, PEPD, GBA2, GNPDA1, ADCY4, GNRH1, LY86, SPG7, SPINT2, ALG3, CLDN7, NFATC2IP, FAM50A, GAS7, COL6A2, SIGLEC1, SPAG7, MANBA,
CDC42EP4, MAPK12, RNF25, NREP, B4GALT7, DAB2, RAB24, SLC2A8, YIF1A, GALE, ERCC1, CDK5RAP3, NADK, FAM156A, NOMO1, MRPL41, TXNRD2, ASGR2, CAMKK2, DGAT1, CLEC11A, BCAT2, PLXNA3, EPHB2, ZBTB46,
NKIRAS2, IGHMBP2, ADHFE1, LGALS9C, CLMN, LILRA3, LAIR2, FPGS, TAGLN, ATG16L2, STK36, JUP, ALOX15B, SIL1, RPS19BP1, ANAPC7, STMN3, ATP6V0B, SLC11A2, PHYKPL, DNAJB12, LTC4S, NINJ1, CINP, BCS1L,
CLCN7, DGCR6, MS4A6A, ZNF213, ACADS, HMG20B, TLR4, FES, TUBG2, NPLOC4, CARD9, IL10RA, CFD, AMDHD2, PIWIL2, PEX10, FAM13A, TLR5, CRAT, MS4A6E, CCDC172, MOB3A, RRBP1, SIGIRR, MBD6,
LGALS2, NADSYN1, DEF8, ID2, TANGO2, MRPL55, IFI30, UQCRC1, AKR1A1, POLD4, YPEL3, SLC61A1, EMP3, HESX1, PDGFRL, ID3, CDH23, NOD2, TOP3B, NUDT16L2P, SLC27A1, KCNJ5, ZBTB48, VKORC1, GAA,
SFT2D3, TMEM259, DPEP3, SCAMP3, OSGIN1, IFT122, ANAPC11, TEX264, SNX11, RPS6KB2, MRPL28, FRS3, ALDH3B1

Study: GSE30933
